# CPC005 A549 6H-mitoxantrone dihydrochloride-10.0

Organism: Homo sapiens
Source: Enrichr library LINCS L1000 Chem Pert
Set type: genes differentially expressed after treatment with a drug or compound
Resource: https://clue.io/

Up-regulated or higher (103):
AAGAB, ADARB1, ADCY9, AFF1, ALDH3B1, AP1S1, AP2S1, APOOL, ARID4A, ATG13, ATP6V0A1, ATP8B2, BCL6, BEND5, BTF3P11, CACNA1D, CAPN10, CAST, CCDC91, CD80, CHML, CLCNKB, CNOT3, CNOT8, CPOX,
CYP1A2, DDB2, DNASE2, EPHX2, ERG28, ETF1, FGF14, GABRA6, GRWD1, GUF1, HBS1L, HES1, HLA-DRA, HMBS, IDUA, IER3, IER3IP1, IFI44L, IGFBP1, IGHM, IL12A, INPP5B, IRS4, ITGA2B, ITPR1,
KCNK15, KCNQ2, KDM4A, LILRB3, LST1, MAP4K5, MAPKBP1, MPC2, MRPL24, NEU2, NFIB, NOS3, NOX1, NPAS1, NPTN, NR0B1, NR2E3, NRF1, NRXN2, NSUN6, NUDT21, OAT, PAX4, PCLAF, PIP,
PNOC, PPP1R9A, PRAMEF11, PROM1, PTPN21, PVR, RASA1, RASA3, RIPOR1, SYNRG, SYTL2, TBC1D1, TCF12, TG, TGM2, TMEM230, TP53AIP1, TRPM3, UBE2C, ULK2, XIST, XK, ZBTB24, ZC3H7B, ZNF132,
ZNF821, ZSWIM8, ZWINT

Down-regulated or lower (114):
- ZNF107 (zinc finger protein 107)
- FMO2 (flavin containing dimethylaniline monoxygenase 2)
- HLA-DPA1 (major histocompatibility complex, class II, DP alpha 1)
- DNAL4 (dynein axonemal light chain 4)
- CYFIP2 (cytoplasmic FMR1 interacting protein 2)
- HSP90AB1 (heat shock protein 90 alpha family class B member 1)
- FAT1 (FAT atypical cadherin 1)
- EHD1 (EH domain containing 1)
- ATP2A3 (ATPase sarcoplasmic/endoplasmic reticulum Ca2+ transporting 3)
- ZSCAN12 (zinc finger and SCAN domain containing 12)
- FDFT1 (farnesyl-diphosphate farnesyltransferase 1)
- ZNF93 (zinc finger protein 93)
- ZNF84 (zinc finger protein 84)
- CEP104 (centrosomal protein 104)
- ZNRF4 (zinc and ring finger 4)
- ZZEF1 (zinc finger ZZ-type and EF-hand domain containing 1)
- MYRF (myelin regulatory factor)
- HAND2 (heart and neural crest derivatives expressed 2)
- CD63 (CD63 molecule)
- MELK (maternal embryonic leucine zipper kinase)
- ZRSR2 (zinc finger CCCH-type, RNA binding motif and serine/arginine rich 2)
- PGM1 (phosphoglucomutase 1)
- GAR1 (GAR1 ribonucleoprotein)
- APEH (acylaminoacyl-peptide hydrolase)
- CDC25B (cell division cycle 25B)
- EGFR (epidermal growth factor receptor)
- QTMAN (queuosine-tRNA mannosyltransferase)
- ZYX (zyxin)
- ANKRD36BP2 (ankyrin repeat domain 36B pseudogene 2)
- IGF2R (insulin like growth factor 2 receptor)
- EPB41L2 (erythrocyte membrane protein band 4.1 like 2)
- ERAP1 (endoplasmic reticulum aminopeptidase 1)
- ADAR (adenosine deaminase RNA specific)
- RAB11B (RAB11B, member RAS oncogene family)
- ATP6V1B2 (ATPase H+ transporting V1 subunit B2)
- TMCO1 (transmembrane and coiled-coil domains 1)
- NCK2 (NCK adaptor protein 2)
- GPR88 (G protein-coupled receptor 88)
- KCTD5 (potassium channel tetramerization domain containing 5)
- RECK (reversion inducing cysteine rich protein with kazal motifs)
- RAC2 (Rac family small GTPase 2)
- DUSP10 (dual specificity phosphatase 10)
- CGREF1 (cell growth regulator with EF-hand domain 1)
- USP14 (ubiquitin specific peptidase 14)
- GNA11 (G protein subunit alpha 11)
- HINT1 (histidine triad nucleotide binding protein 1)
- PRR15L (proline rich 15 like)
- DSP (desmoplakin)
- NMT1 (N-myristoyltransferase 1)
- JPT2 (Jupiter microtubule associated homolog 2)
- STAT5B (signal transducer and activator of transcription 5B)
- PSMB10 (proteasome 20S subunit beta 10)
- KXD1 (KxDL motif containing 1)
- B3GALT1 (beta-1,3-galactosyltransferase 1)
- ZNF839 (zinc finger protein 839)
- HDGFL3 (HDGF like 3)
- PSME2 (proteasome activator subunit 2)
- BTG3 (BTG anti-proliferation factor 3)
- ACTB (actin beta)
- ARPP19 (cAMP regulated phosphoprotein 19)
- ZNF586 (zinc finger protein 586)
- POLR1HASP (POLR1H antisense, pseudogene)
- DVL2 (dishevelled segment polarity protein 2)
- ATP6V1C1 (ATPase H+ transporting V1 subunit C1)
- GOSR1 (golgi SNAP receptor complex member 1)
- FASN (fatty acid synthase)
- FBXL6 (F-box and leucine rich repeat protein 6)
- CCP110 (centriolar coiled-coil protein 110)
- ARHGAP25 (Rho GTPase activating protein 25)
- C2 (complement C2)
- COG7 (component of oligomeric golgi complex 7)
- CSTF2T (cleavage stimulation factor subunit 2 tau variant)
- BMP6 (bone morphogenetic protein 6)
- HGF (hepatocyte growth factor)
- HS3ST1 (heparan sulfate-glucosamine 3-sulfotransferase 1)
- SKIC2 (SKI2 subunit of superkiller complex)
- ZNHIT1 (zinc finger HIT-type containing 1)
- COL9A2 (collagen type IX alpha 2 chain)
- CHD3 (chromodomain helicase DNA binding protein 3)
- KAT6A (lysine acetyltransferase 6A)
- CGGBP1 (CGG triplet repeat binding protein 1)
- CENPC (centromere protein C)
- NOSIP (nitric oxide synthase interacting protein)
- DHRS2 (dehydrogenase/reductase 2)
- GATA1 (GATA binding protein 1)
- UBE3C (ubiquitin protein ligase E3C)
- CYP1A1 (cytochrome P450 family 1 subfamily A member 1)
- EML3 (EMAP like 3)
- CHTOP (chromatin target of PRMT1)
- RFX5 (regulatory factor X5)
- RFC2 (replication factor C subunit 2)
- CHIC2 (cysteine rich hydrophobic domain 2)
- PSMA7 (proteasome 20S subunit alpha 7)
- ACTL7B (actin like 7B)
- KIF14 (kinesin family member 14)
- FXYD7 (FXYD domain containing ion transport regulator 7)
- FANCI (FA complementation group I)
- ZP2 (zona pellucida glycoprotein 2)
- HBQ1 (hemoglobin subunit theta 1)
- ATG12 (autophagy related 12)
- CACNB1 (calcium voltage-gated channel auxiliary subunit beta 1)
- HFE (homeostatic iron regulator)
- ELK4 (ETS transcription factor ELK4)
- C3 (complement C3)
- ZPBP (zona pellucida binding protein)
- PCM1 (pericentriolar material 1)
- DENR (density regulated re-initiation and release factor)
- SESN1 (sestrin 1)
- CIB2 (calcium and integrin binding family member 2)
- ZSCAN16 (zinc finger and SCAN domain containing 16)
- ADGRB3 (adhesion G protein-coupled receptor B3)
- ANKRD10 (ankyrin repeat domain 10)
- STYK1 (STY kinase 1)
- SLC19A4P (solute carrier family 19 member 4, pseudogene)
